Organism: Homo sapiens
Source: Enrichr library LINCS L1000 Chem Pert
Set type: genes differentially expressed after treatment with a drug or compound
Resource: https://clue.io/

Up-regulated or higher (95):
ABCA1, ABHD4, ACAT2, AHNAK2, ALDH1A1, ANOS1, ANXA1, AQP3, BCL6, C1orf115, CD55, CDKN1A, CEBPD, CETN2, CFD, CHMP6, CLDN3, COL15A1, COLEC12, CSTA, CTSK, CYP51A1, DCLK1, DDB2, DHCR7,
EBP, EDNRB, FADS1, FADS2, FDFT1, FDPS, FRY, GAS1, GDF15, GPNMB, GULP1, HMGB3, HMGCS1, HSD17B11, HSD17B2, HSD17B6, HTATIP2, ICAM1, IDI1, IFI27, INSIG1, IRS2, KRT7, LDLR, LGALS3,
LIMCH1, LXN, LYST, MEGF9, MSMB, MSMO1, MYH11, MYO5C, NEBL, NR2F2, NR4A2, NSDHL, NUPR1, OSR2, P4HTM, PHGDH, PIR, POSTN, RAB11FIP1, REV3L, SDCBP, SFN, SIK1, SLC22A4, SMAD2,
SPRED2, SPTBN1, SQLE, SULF1, SWAP70, SYBU, TACC2, TCF7L2, TFAP2A, TFPI, TM7SF2, TMEM97, TMT1A, TPP1, TRIM14, TRIM22, TXNRD1, VAT1, WDTC1, ZNF331

Down-regulated or lower (67):
- ABCE1 (ATP binding cassette subfamily E member 1)
- ALDH1A3 (aldehyde dehydrogenase 1 family member A3)
- ALOX5AP (arachidonate 5-lipoxygenase activating protein)
- BIN1 (bridging integrator 1)
- BNIP3 (BCL2 interacting protein 3)
- BZW2 (basic leucine zipper and W2 domains 2)
- C1QBP (complement C1q binding protein)
- CA12 (carbonic anhydrase 12)
- CCDC92 (coiled-coil domain containing 92)
- CCNA2 (cyclin A2)
- CHI3L1 (chitinase 3 like 1)
- COL1A2 (collagen type I alpha 2 chain)
- COL5A1 (collagen type V alpha 1 chain)
- COL6A1 (collagen type VI alpha 1 chain)
- CXCL8 (C-X-C motif chemokine ligand 8)
- ECI2 (enoyl-CoA delta isomerase 2)
- EPHA3 (EPH receptor A3)
- EPHB2 (EPH receptor B2)
- FAM162A (family with sequence similarity 162 member A)
- FERMT1 (FERM domain containing kindlin 1)
- FKBP11 (FKBP prolyl isomerase 11)
- FKBP14 (FKBP prolyl isomerase 14)
- FOSL1 (FOS like 1, AP-1 transcription factor subunit)
- FUT8 (fucosyltransferase 8)
- GGH (gamma-glutamyl hydrolase)
- GLS (glutaminase)
- GPX3 (glutathione peroxidase 3)
- GRB14 (growth factor receptor bound protein 14)
- GSPT1 (G1 to S phase transition 1)
- GTPBP8 (GTP binding protein 8)
- HAS2 (hyaluronan synthase 2)
- IGFBP3 (insulin like growth factor binding protein 3)
- IGFBP4 (insulin like growth factor binding protein 4)
- JCHAIN (joining chain of multimeric IgA and IgM)
- LAMB1 (laminin subunit beta 1)
- LOX (lysyl oxidase)
- LOXL1 (lysyl oxidase like 1)
- LTBP2 (latent transforming growth factor beta binding protein 2)
- MAD2L1 (mitotic arrest deficient 2 like 1)
- MXRA7 (matrix remodeling associated 7)
- NRN1 (neuritin 1)
- P4HA1 (prolyl 4-hydroxylase subunit alpha 1)
- P4HA2 (prolyl 4-hydroxylase subunit alpha 2)
- PDGFRA (platelet derived growth factor receptor alpha)
- PENK (proenkephalin)
- PGAM1 (phosphoglycerate mutase 1)
- PLOD2 (procollagen-lysine,2-oxoglutarate 5-dioxygenase 2)
- PLSCR3 (phospholipid scramblase 3)
- PMM2 (phosphomannomutase 2)
- POLR1D (RNA polymerase I and III subunit D)
- SDC2 (syndecan 2)
- SEMA3C (semaphorin 3C)
- SERPINE1 (serpin family E member 1)
- SERPINE2 (serpin family E member 2)
- SLC16A3 (solute carrier family 16 member 3)
- SLC2A1 (solute carrier family 2 member 1)
- SPINK2 (serine peptidase inhibitor Kazal type 2)
- SRP72 (signal recognition particle 72)
- SRPX2 (sushi repeat containing protein X-linked 2)
- SST (somatostatin)
- TMEM45A (transmembrane protein 45A)
- TPM1 (tropomyosin 1)
- TSPAN13 (tetraspanin 13)
- TUBA4A (tubulin alpha 4a)
- UAP1 (UDP-N-acetylglucosamine pyrophosphorylase 1)
- UBE2C (ubiquitin conjugating enzyme E2 C)
- URI1 (URI1 prefoldin like chaperone)

Set: LJP007 HA1E 24H-sutent-10
